Set: Quinine
Species: Homo sapiens
Database: Enrichr library LINCS L1000 Chem Pert Consensus Sigs
Set type: genes differentially expressed after treatment with a drug or compound
Resource: https://maayanlab.cloud/sigcom-lincs/#/Download

Up-regulated or higher (245):
AKT1, PLXND1, SNRNP70, DIO2, SLC29A1, HOXA11, KDM5D, ALOX5AP, IDH3A, IFI44L, BLVRB, SCO2, GALNT2, CYTH4, COL1A1, TGFBI, RTN2, SKP2, LGALS1, CHST2, TIMM22, RNH1, TBX3, AKR1C2, IGFBP2,
PRMT1, YWHAH, CBX1, CD14, CD1A, EML3, SRSF10, SERPINF1, CDK6, TXNRD1, PRDX2, DGCR2, SPON1, ANKRD10, AKR1B10, AKR7A2, HEBP2, SRSF7, NXN, GSTA4, COL1A2, PGGHG, CSF1R, NRCAM, ILF2,
LUM, PSMD3, TM9SF3, OSR2, POLR2J2, SPON2, ITGA6, CRYBG1, TRIO, MICAL3, MCM6, SLC25A1, SDHA, RPL10, AKR1C3, MID1, GCLM, COL3A1, MRTFB, KRT16, ITGAE, CCDC86, CNPY3, C1QA, SFTPB,
IKZF1, REV3L, LMNB2, ZNF518A, MRPL12, CCL2, C1QB, TMEM259, SFTPD, PI4KA, DNAJC7, TCF4, NOTCH2, IL32, PLA2G2A, LPAR6, MAP7, SACM1L, PIK3C2B, BCAP29, SFTPC, HIRA, TYMP, CAPZB, HPGDS,
KPNA2, CX3CR1, FCGBP, KLHL22, ISLR, CCR2, HMOX1, MYBPC1, CAMK1, MPPED2, EIF1AY, AP5M1, ANGPT2, MX2, EIF4G1, LAMA3, MCM5, FCER2, PRPF31, LPCAT1, ELP1, GCLC, NEFM, UBE2S, SLC1A3,
DDX3Y, SELENOP, NUSAP1, DAPK1, COL4A1, TPSB2, NOTCH1, LPP, NREP, AKR1C1, COL4A2, NRIP1, RNASE1, TMEM267, USP3, MSX1, RBPJ, MYC, NIPBL, DSTN, HIC2, IMPA2, TPSAB1, KDELR1, ALDH1A2,
ITGB2, HPGD, GLUL, CD151, SLC16A6, HMG20B, NAA15, CREB1, USP18, F13A1, EGFL6, ANKRD36, TGFBR3, PDCD6, POR, PWP1, CUX1, CASP10, MS4A6A, AMMECR1, KCNN2, ADCY7, FGL2, TCAF1, MAPK1,
LGALS8, RXRA, HNRNPR, MKNK1, RAMP1, OAZ1, RHOBTB3, PRC1, DPP4, NETO2, ANP32A, COL5A1, DNMT1, TOP2A, PMP22, LAMA4, PGAM1, RHOA, PCSK5, YBX3, SLC12A7, COL6A3, EFNA1, ALOX5, MRPL19,
GRWD1, TRAPPC3, CD1E, EXT1, PCLAF, TENT4A, PPP4R3A, NBPF10, KIF5B, XAF1, COL6A2, TUBB, PTGER4, SFTPA2, DDX39A, AMDHD2, RBM4, ANGPT1, CCL8, INPP5A, PERP, NT5DC2, TMEM109, TIA1, SRSF1,
CD163, CD99, COLEC12, PTP4A3, ELOVL4, CRKL, MEIS2, RAB5C, FUS, TAGLN, CXCL10, ADA, SLC25A6, TNFSF10, PDAP1, EMP3, EDRF1, KRT19, GNLY, FCER1G

Down-regulated or lower (244):
SKAP2, MUC5AC, BTBD1, SAP30, SSX2IP, ABLIM1, DCT, ALDH1A3, ECM1, FABP4, LY75, RGS5, DDB2, HDAC9, FBXO21, DDIT4, FAM107A, IFRD2, PRG2, S100P, PHLDA1, MT1X, C7, SGCE, EGR3,
PAN2, SERPINB1, KLF2, DNAJB9, MT2A, DDIT3, TSC22D1, ARMCX1, SPARC, KHDRBS3, LARP6, CRISP3, IL1R1, IL2RG, CTBS, PLGRKT, ADGRG6, STOM, BHLHE41, DEFB1, KLHL2, MT1HL1, SATB1, ATF3, GPX7,
MPO, FERMT1, DEFA4, TPBG, MT1G, HERPUD1, CA2, FSCN1, PRKACB, EHF, PADI2, BCL10, PER2, PJA2, NGRN, PDCD4, C5AR1, EAPP, CLU, PPP1R3C, MSMO1, PDE8B, SLC19A2, CYFIP2, ASAP2,
G0S2, MICAL2, VEGFC, NEBL, THBS1, ARHGEF2, HIGD1A, ALCAM, KCNJ16, TGFA, EVI2A, RPS6KA2, ALDOB, PDE2A, JAG1, ERLIN2, SLC1A1, ENPP4, ADH1B, DDAH1, MAP1LC3B, EGR1, HAL, TMX4, ATP6V1H,
ROBO1, FAM171A1, TXNDC9, CEP57, EIF4EBP1, ANXA3, TSPYL2, XBP1, TBXA2R, GREM1, UFM1, TCEA1, VNN1, MS4A1, PCK2, FHL1, STXBP2, ATP6V1D, RGS4, CAB39, PDE1A, CYP2E1, TFPI2, MMP9, ITGB1BP1,
TCEAL2, HMGA1, CAST, PLPBP, CRELD2, HMGCS2, TSPAN3, MAFF, TSC22D3, AOX1, VAMP2, RCN1, DACT1, MKNK2, CSRP2, SRPX, GPR137B, GDF15, PLN, SPINT2, ZBTB16, ALB, COL11A1, CYCS, RAB11FIP1,
DAXX, SMC1A, CIRBP, TRIB2, ST6GALNAC2, PER1, ARG1, RIPK2, MLF1, FABP1, TYRP1, TF, ANXA1, SAT1, KRT23, ANKS1A, PNMA2, AK4, HTRA1, EREG, TFR2, CLDN10, FOSB, TM4SF4, PLAT,
CPE, TCTN1, NPY1R, KIF5C, THBD, MBOAT2, MGAM, CD52, CDC37L1, PLAC8, GNAI1, CHIT1, CYP27B1, ADGRG2, TOB1, BASP1, LTBP1, PDZD8, CHST15, RCAN1, BCL2A1, GAS1, NT5E, GCA, NFIB,
CLC, COLEC11, THBS2, RGS1, YPEL5, MAP4K4, BAMBI, SORL1, NPTX2, LCN2, S100A7, CXCL12, TMEM47, MFAP3L, MT1H, ADD3, IRS2, ELF1, FADS1, MGLL, RBP1, NUP93, RAP2A, AHR, CAMK2N1,
AREG, WIF1, CFB, KLF9, CDKN1A, PNMA8A, DNAJB4, MS4A3, MAP2K5, RRAGD, RPS27L, MT1F, CEACAM6, PFKFB3, SERPINE2, SORBS1, CXCL2, PBX1, CRP
